GSE143316 0 V 6 SOMATOSTATIN MOUSE
Mus musculus, Enrichr library RummaGEO DrugPerturbations 2025

Study: GSE143316
Set type: genes differentially expressed after treatment with a drug or compound
Resource: https://rummageo.com/

Up-regulated or higher (1094):
Tmem123, Rcc2, Uhrf1, Apobec1, Gfap, Arhgdib, Ccnjl, Cabcoco1, Lsp1, Aldh1l1, Cd53, Dock1, Bcan, Rpl10a, Dbh, Bfsp2, Nf2, Cox5b, Rpl35, Fgfbp1, Serpinf1, Myh7b, Alox5ap, Plekhg2, C1ql1,
Ccn1, Acaa2, Tgm2, Nmi, Rpl27, Frem1, Arhgef16, Olfml1, Wnt9a, Wwtr1, Gabpb2, Igf2, Gli2, Pter, Hadh, Dusp6, Flt4, Ndufc1, Kank4, Bmp4, Dpyd, Pglyrp1, Rpl37a, Ccdc80, Asrgl1,
Pea15a, Hhex, Pnp, Rps11, Bmx, Abcc9, Arhgef5, Ptafr, Ptpn14, Wwc1, Slc2a4, Slc13a3, Sdf2l1, Tnfrsf19, Tmem256, Smad3, Rab29, Rapgef3, Tnnt3, Ocln, Aurkb, Abca1, Sirt2, Tbxa2r, Sp8,
Rpl6, Ang, Lrrtm3, Stard8, Arln, Rin3, Enpp6, Tlr2, Inka2, Eci1, Tmem100, Lsm4, Itgam, Igbp1, Fgfbp3, Apln, Palmd, Decr1, Usp53, Kcng4, Pbk, Casq2, Nr2e1, Sfxn5, Bace2,
Niban1, Cald1, Wasf2, Sdc4, Tns3, Cln5, Bloc1s1, Mro, Glud1, Ncf1, Rps10, APOBEC3H, Pde4b, Dock6, Nkain4, Fzd10, Plxnd1, Pou3f1, Fli1, Als2cl, Cebpd, Atf3, Lrrk1, Rplp2, Matn4,
Hspb2, Ezr, Clec14a, Slc44a1, Hcar1, Ltbp3, Rftn2, Procr, Notch4, Meox1, Slc7a10, Rpl39, Ppp1r3b, Podxl, Gna12, Sox8, Kcne4, Tril, Asb10, Tmem51, Acadvl, Clec5a, Hmgb2, Dkk3, Adora2b,
Kif19a, Pla2g7, Aqp4, Cox8a, Mrc2, Aif1, Apod, Lamp1, Zmynd10, Ptx3, Cpq, Lyl1, Mr1, Adhfe1, Ctsh, Ednra, Bag3, Garem2, Plekhg3, Gja1, Ctnnb1, Egfl8, Tmem204, Rpl7, Arpc4,
S100a6, Hmgcs2, Acadl, Slc27a6, Cxcl12, Emx2, Rgs5, Tst, Gpm6b, Ttpa, Lgr6, Ephx1, Zfp36l1, Pttg1ip, Dcn, P2ry6, Uqcrq, Syne2, Ptprb, Rps9, Ak4, Ca2, Emcn, Rpl18, Csf1,
Prob1, Mgst3, Smoc1, Tlcd1, Fabp7, Lmo2, Mmp14, Tnfrsf11b, Mmd2, Morn5, Wdr83os, Sparc, Ybx1, Sp7, Pros1, Stard10, Cib1, Enpep, Rap1gap2, Lad1, Plce1, Reep3, Rnf213, Cln6, Fzd4,
Smtn, Scarf1, Nacc2, Tmprss3, Skap2, Phc2, Pllp, Bgn, Rps13, Sorbs3, Gimap4, Vamp8, S1pr1, Hes5, Plekhb1, Arhgdia, Cd82, Pld4, Rin2, Anxa1, Cmtm5, Cbln1, Axl, Spi1, Sema5b,
Vsir, Neu4, Higd1b, Metrn, Crybb1, Saxo4, Mfng, Hrh3, Uqcr10, Emid1, Copz2, Lypd1, Nkx2-2, Rps17, Fa2h, Fgd5, Chi3l1, Phkb, Lrp4, Rasd2, Spata18, Tnc, Hmcn1, Gstk1, Tcf7l2,
Slc4a4, Snx22, Sox17, Cnp, Ulbp1, Magt1, Lgals9, Htra1, Myo10, Itga1, Egflam, B2m, Psph, Rhoj, Lyn, Unc93b1, Atp10a, Ilk, Atp13a5, Foxl2, Ttyh2, Slc52a3, Fth1, Sash3, Flnc,
Vim, Rpl13, Idh2, Ptgds, Gramd2b, Adamts12, Serpinh1, Rps4x, Itgb2, Ptch1, Pltp, Megf10, Ccrl2, Cox6b1, Rgl1, Fmod, IFI27L2, Parvb, Ier2, Kifc2, Smo, Smox, Cmtm6, Lhx2, Rasa3, Ccdc102a,
Itga6, Sqor, Cox7a2, Slc22a6, Prkch, Slc7a7, Cd151, Mobp, Ubald2, Elf4, Cd63, Fam20a, Mfsd2a, Romo1, Cpt1a, Fuca1, Mcur1, Tuba1c, Rps24, Ccl19, Rpl38, Cd81, Elf1, Smagp, Efhd1,
Endou, Snx5, Itih3, Pdlim5, Rrm2, Slc39a12, Il15, Ltc4s, Fabp5, Rps18, Rlbp1, C5ar1, Cth, Csf1r, Slc26a1, Prox1, Slc22a8, Scrg1, Slc1a3, Nherf1, Heph, Rhcg, Adamts9, Tcf7l1, Chchd10,
Gpr179, Vcam1, Tbx3, Ulk4, Zfp217, Pcbp4, Helz2, Plcb3, Hsd17b10, Sptbn2, Rps6ka4, Gjc3, Heg1, Osmr, Itpripl2, Lamp5, Gjb2, Npepl1, Entpd2, Cdkn2c, Inppl1, Rpl17, Islr, Slc35a4, Ikzf1,
Egfr, Rab22a, Eng, Sp5, Prdx1, Mapk4, Rell1, Bst2, Pdk4, Htr3a, Vegfa, Gli1, Ggta1, Slc6a11, Nrn1, Fbxo2, Il2rg, Pmp22, Adgrf5, Pheta1, Amotl1, Qki, Rps16, Mgp, Apoc1,
Cfap263, Wnt7b, Rnase4, Inpp5d, Suclg2, Zbtb7a, Tnfsf18, Myh6, Nid2, Plxnb1, Ilrun, Ctsa, Kcnip3, Iqcn, Gli3, Ckb, Gng8, Thsd1, St3gal6, Dbi, Rps21, Slco2b1, Gltp, Fmo1, Cdca7l,
Lamc3, Lef1, Otx1, Laptm5, Vxn, Inava, Stra6, Cbs, Zfp36l2, Rnf180, Tlr7, Lamtor1, Cspg4, Foxd1, Hr, Gpr17, Icam2, Gata2, FCGR1A, Cdkn1b, Rps27a, Rab31, Emx1, Kcnj10, Tmem176a,
Chp2, Eef1a1, Aurkaip1, Cox6a2, Me1, Uqcr11, Pak4, Elovl1, Bhlhe40, Aldoc, Pacsin3, Col9a3, Ptn, Slc43a3, Cpe, Msrb3, Sod3, Wdfy4, Zfp423, Susd5, Atoh8, Htra3, Sema3g, Slc1a2, Mrtfa,
Itgb1, Lix1l, Hmg20b, Zic3, Crlf1, Fgfrl1, Sox21, Phactr1, Cox4i1, Pmel, Myorg, Timp3, Tmem63a, Grn, Dok1, Csrp1, Rpl36a, C1qb, Prex1, Egfl7, Selplg, Svil, Angptl4, Rhbdf2, Sft2d2,
Klhl6, Phldb2, Abhd3, Ugt8a, Pde8b, Ppard, Gpr84, Itgb5, Pygm, Sapcd2, Lamc1, Lmcd1, Fam163a, Cavin1, Elovl7, Abi3, Kank1, Sh3tc1, Mcm3, Ptbp3, Nop53, Itih5, Ccng1, Daam2, Ca8,
Emp2, Tmem119, Glis3, Myl9, Arap1, Phpt1, Tmc8, Cav1, Fgfr3, Gmfg, Vwa1, Wdr4, Snx33, Cldn5, Dab2, Ube2c, Cmtm3, Acss1, Ednrb, Apoe, Cysltr2, Ccdc152, Cflar, Fam180a, Rps14,
Olig1, Ahnak, Fads2, Notch1, Slc38a3, Fkbp9, Ctsc, Kremen1, Ttll8, Anxa5, KIAA1755, Fbp1, Mnd1, Sh3bp4, H3c1, Epas1, Rplp0, Vstm4, Arhgap45, Prdx5, Slc40a1, Crocc2, Lpar1, F11r, Slc2a1,
Stk17b, Cyp20a1, Homer3, Npas2, Cd37, Zfp365, Diaph3, Lfng, Fn1, Fzd2, Sspn, Rpl41, Apobr, Il17rd, Col18a1, Ctso, Litaf, Cd180, Acsf2, Pdgfrb, Afap1l2, Rpl13a, Rps19, Erg, Aldh1a2,
Foxf2, Slc6a13, Boc, Serpine2, Krcc1, Itgav, Cdh5, Alpl, Cdhr4, Entpd1, Srgn, Cd14, Slc17a7, Zfp366, Ppic, Foxq1, Tie1, Mlc1, Rpl21, Kank2, Kcne5, Tnni2, Plxnb3, Ttf2, Itih2,
Dll4, Tspan8, Gpc5, Anpep, S100a4, Cryab, Carhsp1, Robo4, Nes, Rps15, Pecam1, Cd38, Jak3, Sparcl1, Fermt3, Gcnt1, Arfip1, Tmem176b, Epor, Fam107a, St6gal1, Rgcc, Ddi1, Cacna2d1, Abcc4,
Zic2, Gsdmd, Tesk2, Tmem125, Slco1c1, Nek5, Rpl3, Mylk, Rplp1, Etv5, Maml2, Selenow, Syde1, Tjp2, Specc1, Capg, TP63, Lox, Tcn2, Parp3, Josd2, Cmklr1, Klhl25, Flt1, Pcdh12,
pc, Cfh, Tnfrsf13b, Cd34, Islr2, Ctss, Prrx1, Asap3, Rpl9, Dact2, Tns2, Rps3a1, Fam167b, Jam2, Igfbp7, Lrrc36, Tagln2, Arpc1b, Rpl18a, Tm4sf1, Atp13a4, Rhoc, Fgd2, Adgre1, Eepd1,
Zap70, Aebp1, Rprml, Edn3, Heyl, Pde7b, Lims2, Ddn, Clic4, Plekhf2, Meis2, Gng5, Abhd4, Slc25a34, Col3a1, Col4a2, Wdr86, Rps28, Smad6, Lgi4, Pdgfra, Scara3, Tnfrsf1a, Art3, Camk2a,
Etv4, C1qc, Nid1, Pax6, C1qa, Galnt6, Tek, Rhod, Cdkn1c, Slc7a2, Kirrel2, Prdm5, Nrsn1, Themis2, Ctnna1, Sting1, Atox1, S100a13, Rps29, Tec, Cdk2ap1, Loxl1, Rpl8, Fau, Ttyh1,
Hsd11b1, Ccnd2, Fxyd1, Slc16a1, Rpl11, Cplx3, Id3, Elovl5, Snapin, Neurod6, Prelp, Ccdc22, Uaca, Tnfaip8, Tspan12, Rpl26, Laptm4a, Ndufa3, Rpl28, S100b, Rpl23, Gpc6, Gjb6, Acsbg1, Gab1,
Tanc1, Rasgrp3, Prex2, FTL, Rrbp1, Dbx2, Rps23, Fcrl2, Cnn3, Wipi1, Chrdl1, Folh1, Npr1, Vtn, Tbc1d9b, Paqr8, Vwf, Mecom, Npc2, Kif18b, Cox7c, Pnpla2, Ccdc3, Rps25, Tnfsf12,
Glul, Fam107b, Esam, Zfp521, Zcchc24, Btk, Tpp1, Ctdsp2, Selenop, Zfp524, Smim3, Bco2, Snph, Wipi2, Gatm, Spry4, Nfe2l2, Pgghg, Tesmin, Myo1f, Gcsh, Crim1, Lxn, Slc46a3, Pon2,
Gpr83, Gpc4, Limd2, Oaz1, Chst14, Lmo7, Slc25a18, Plcxd2, Fkbp10, S100a16, Slc39a8, Sebox, Gins2, Gprc5c, Slpi, Ccdc190, Mia, Eva1b, Mog, Anxa3, Adgrb2, Nfib, Dnlz, Pcdhgc3, Ndp,
Thbs4, Fam181a, Hgf, Itpkb, Slc41a1, Ubxn1, Cd93, Castor1, Slc38a5, Cbr3, Ly75, Rpl19, Zfp36, Cenpb, Cobll1, Nde1, Tfeb, Ca14, Id2, Akt2, Oplah, Eogt, Pf4, Wipf1, Acy3,
Parp4, Ccnd1, Nwd1, Dcst2, Eva1a, Trim21, Psmb8, Notum, Lcat, Foxm1, Cx3cr1, Adgre5, Trim47, Ptgfr, Ccr1, Irf8, Ppp1r3c, Hey1, Slc7a11, Kcnj2, Slc14a1, Neurod2, Sctr, ADH1C, Igfbp2,
Cdc20, Mtnr1b, Tlr3, Nhsl1, Cryba4, Mag, Top2a, Arap3, Ost4, Cep85, Shc1, Arhgap31, Fcer1g, Mfge8, Cldn11, Ptpn6, Hexb, Asb2, Ca4, Rps7, Zic1, Plod1, Tlr5, Prkd3, Aplnr,
Pear1, Tpcn1, Phyhip, Cdh20, Ntsr2, Ptbp1, Plekhg1, Kif1c, C3ar1, Cox6a1, Acvrl1, Rnf5, Adgrl4, Nudt14, Plp1, Cybrd1, Tyrobp, Bcl6b, Parva, Cracdl, Kcnj8, P2ry13, Gsn, Hspb8, Rpsa,
Ankrd63, Hpcal4, Samd9l, Hdac1, Gng12, Sh3bp1, Trpt1, Rpl31, Mcm5, Pbxip1, Efhd2, Sall3, Scamp2, Polm, Rpl32, Slc15a2, Ptpn13, Ehd2, Ndrg2, Rpl4, Pyroxd2, Itpr2, Psenen, Septin2, Atp5f1e,
Amot, Rpl34, Stom, Cfap206, Nrarp, Plac9, Cyyr1, S100a10, Sox18, Rab7b, Myo6, Aif1l, Ackr2, Plpp3, Dapk2, Lum, Mymk, Rps2, Rbp1, Rpl23a, Trpm6, Neurl1b, Pdgfd, Asb4, Ckap2l,
Cd9, Icos, Mrpl52, Elob, Ptrhd1, Mbp, Trh, Hpgd, Gngt2, Mki67, P2rx7, Hepacam, Tcap, Ephb4, Sox13, H3c13, Casp8, Tgfbr3, Plekho2, Vip, Rps20, Fzd6, Gpsm3, Wbp1, Ecscr,
Bcas1, Itgb8, P2ry12, Mgst1, Sox10, Swap70, Gng11, Llgl1, Wnt5a, Dysf, Grin2c, Mfsd1, Mcrs1, Frem2, Dnajc4, Col4a5, Olfml2a, Ntng2, Pbx3, Slc19a3, Msn, Tram2, Myh9, Gpr37l1, Cgnl1,
Rassf10, Vav1, H1f4, Nrgn, Ckap2, Rpl36, Arl2bp, Ankrd40, H6pd, Kdr, Nsmf, Dio2, Mlip, Ppara, R3hdm4, Dcxr, Lsr, Rprm

Down-regulated or lower (59):
Adra1d Aggf1 Ankrd44 Atp8a2 Cacna2d2 Cadps Ccdc39 Cfap69 Cntnap2 Cxxc4 Dcbld2 Cr2 Dgkg Dhx57 Edil3 Elapor2 Esyt3 Fam135b Fam169a Far2 Fos Fosb Fosl2 Foxn3 Fut9
Gabrg3 Grik2 Hsf5 Kcnb2 Klhl14 Marchf11 Mgat4c Minar1 Neto2 Nop58 Nrxn3 Papolb Pdss1 Pfkp Ppip5k2 Ptchd1 Raph1 Rrs1 Scn3a Sema3a Slc17a8 Slc35f1 Slc38a6 Slc4a10 Slc8a1
Snx16 Spata31g1 Sst Sv2c Syt14 Thsd7b Tmem255a Vezt ZNF7
